Gene set: BRD-A68061604_-666_MCF7_6.0_h_10.0_um
Species: Homo sapiens
Database: Harmonizome dataset LINCS L1000 CMAP Signatures of Differentially Expressed Genes for Small Molecules
Set type: small molecule perturbation
Association: gene-small molecule associations by differential expression of gene following small molecule perturbation
Measurement: gene expression by L1000 assay

Increased expression (64):
1060P11.3, ACAT2, ACSL3, AKAP8L, ALDOC, ANKRD10, ASNS, BNIP3L, CCNG2, CHAC1, CHIC2, CLC, CYP51A1, DDIT3, DDIT4, DHCR24, DHCR7, DNAJB9, DUSP1, DUSP4, EBP, F5, FADS1, FASN, FDFT1,
FDPS, FGF13, FGFR3, GDF15, H1-0, H2AZ2, HERPUD1, HMGCR, HMGCS1, IDI1, IGHM, INSIG1, JUP, LDLR, MAP7, ME1, MSMO1, NTS, PRG2, PTCH1, QPRT, SCD, SCGB1D2, SCGB2A1, SCGB2A2,
SFN, SLC2A6, SLC38A2, SQLE, SYNE2, TCL1A, TGFBI, TMEM45A, TPSAB1, TPSB2, TRIB3, TSC22D3, TYRP1, VEGFA

Decreased expression (34):
- ADA (adenosine deaminase)
- ADIRF (adipogenesis regulatory factor)
- AGPAT5 (1-acylglycerol-3-phosphate O-acyltransferase 5)
- ANPEP (alanyl aminopeptidase, membrane)
- BMP2 (bone morphogenetic protein 2)
- CCND1 (cyclin D1)
- CD93 (CD93 molecule)
- CELF2 (CUGBP Elav-like family member 2)
- CRYAB (crystallin alpha B)
- ERLIN2 (ER lipid raft associated 2)
- FAM107A (family with sequence similarity 107 member A)
- FCGBP (Fc gamma binding protein)
- FOXC1 (forkhead box C1)
- GPRC5A (G protein-coupled receptor class C group 5 member A)
- GRWD1 (glutamate rich WD repeat containing 1)
- IGFBP6 (insulin like growth factor binding protein 6)
- MAT2A (methionine adenosyltransferase 2A)
- MFAP5 (microfibril associated protein 5)
- MYH11 (myosin heavy chain 11)
- NACC2 (NACC family member 2)
- NLRP2 (NLR family pyrin domain containing 2)
- NOP56 (NOP56 ribonucleoprotein)
- NR4A2 (nuclear receptor subfamily 4 group A member 2)
- NRIP1 (nuclear receptor interacting protein 1)
- PHLDA1 (pleckstrin homology like domain family A member 1)
- PLAC8 (placenta associated 8)
- PLS3 (plastin 3)
- POSTN (periostin)
- PRPF4 (pre-mRNA splicing tri-snRNP complex factor PRPF4)
- RRP12 (ribosomal RNA processing 12 homolog)
- RRS1 (regulator of ribosome synthesis 1)
- S100A8 (S100 calcium binding protein A8)
- SRSF7 (serine and arginine rich splicing factor 7)
- TLR4 (toll like receptor 4)
